# BRD-K82837433_-666_MCF7_24.0_h_10.0_um

Organism: Homo sapiens
Source: Harmonizome dataset LINCS L1000 CMAP Signatures of Differentially Expressed Genes for Small Molecules
Set type: small molecule perturbation
Association: gene-small molecule associations by differential expression of gene following small molecule perturbation
Measurement: gene expression by L1000 assay

Increased expression (65):
- 1060P11.3
- AK4 (adenylate kinase 4)
- ALDOC (aldolase, fructose-bisphosphate C)
- ATF3 (activating transcription factor 3)
- BNIP3 (BCL2 interacting protein 3)
- BNIP3L (BCL2 interacting protein 3 like)
- BTG1 (BTG anti-proliferation factor 1)
- CCND2 (cyclin D2)
- CCNG1 (cyclin G1)
- CDKN1A (cyclin dependent kinase inhibitor 1A)
- DDB2 (damage specific DNA binding protein 2)
- DDIT4 (DNA damage inducible transcript 4)
- ENO2 (enolase 2)
- FEZ1 (fasciculation and elongation protein zeta 1)
- FOXO3 (forkhead box O3)
- GADD45A (growth arrest and DNA damage inducible alpha)
- GATM (glycine amidinotransferase)
- GBE1 (1,4-alpha-glucan branching enzyme 1)
- GDF15 (growth differentiation factor 15)
- GOLGA8A (golgin A8 family member A)
- GOLGA8B (golgin A8 family member B)
- GPNMB (glycoprotein nmb)
- GPX2 (glutathione peroxidase 2)
- GREM1 (gremlin 1, DAN family BMP antagonist)
- ID4 (inhibitor of DNA binding 4)
- ITM2C (integral membrane protein 2C)
- JUN (Jun proto-oncogene, AP-1 transcription factor subunit)
- KDM3A (lysine demethylase 3A)
- KLF4 (KLF transcription factor 4)
- KLF6 (KLF transcription factor 6)
- KRT20 (keratin 20)
- MAFF (MAF bZIP transcription factor F)
- MFAP5 (microfibril associated protein 5)
- MXI1 (MAX interactor 1, dimerization protein)
- NCAM1 (neural cell adhesion molecule 1)
- NDRG1 (N-myc downstream regulated 1)
- NEBL (nebulette)
- NEDD9 (neural precursor cell expressed, developmentally down-regulated 9)
- NFKBIA (NFKB inhibitor alpha)
- OLFM4 (olfactomedin 4)
- P4HA1 (prolyl 4-hydroxylase subunit alpha 1)
- PCP4 (Purkinje cell protein 4)
- PDCD4 (programmed cell death 4)
- PERP (p53 apoptosis effector related to PMP22)
- PGK1 (phosphoglycerate kinase 1)
- PGM1 (phosphoglucomutase 1)
- PIK3R1 (phosphoinositide-3-kinase regulatory subunit 1)
- PLOD2 (procollagen-lysine,2-oxoglutarate 5-dioxygenase 2)
- RAB21 (RAB21, member RAS oncogene family)
- RAP1GAP (RAP1 GTPase activating protein)
- RARRES2 (retinoic acid receptor responder 2)
- RPS27L (ribosomal protein S27 like)
- SCD (stearoyl-CoA desaturase)
- SESN1 (sestrin 1)
- SIK1 (salt inducible kinase 1)
- SLC6A8 (solute carrier family 6 member 8)
- SOX4 (SRY-box transcription factor 4)
- STC1 (stanniocalcin 1)
- TF (transferrin)
- TGIF1 (TGFB induced factor homeobox 1)
- TIPARP (TCDD inducible poly(ADP-ribose) polymerase)
- TXNIP (thioredoxin interacting protein)
- TXNRD1 (thioredoxin reductase 1)
- VEGFA (vascular endothelial growth factor A)
- ZMAT3 (zinc finger matrin-type 3)

Decreased expression (27):
AK1, DNAJA1, KIF20A, EFEMP1, COL3A1, POSTN, C7, PRSS23, CDKN3, S100A2, SFTPB, C6orf62, GLIPR1, CDCA3, HOXC6, TM4SF1, KRT15, ITGAE, CKS2, BAZ1A, H2BC12L, DLC1, EIF5, BIRC5, H2BC12,
PLK1, IRF8
